# FASTK

Organism: Homo sapiens
Source: Harmonizome dataset CM4AI KOLF21J CRISPRi Gene Perturbation Atlas
Set type: gene perturbation
Association: gene-gene perturbation associations by differential expression of gene A following perturbation of gene B
Measurement: gene expression by RNA-seq

Fas-activated serine/threonine kinase. The protein encoded by this gene is a member of the serine/threonine protein kinase family. This kinase was shown to be activated rapidly during Fas-mediated apoptosis in Jurkat cells. In response to Fas receptor ligation, it phosphorylates TIA1, an apoptosis-promoting nuclear RNA-binding protein. The encoded protein is a strong inducer of lymphocyte apoptosis. Two transcript variants encoding different isoforms have been found for this gene. Other variants exist, but their full-length natures have not yet been determined. [provided by RefSeq, Jul 2008] (NCBI Entrez Gene Database, 10922)

Increased expression (261):
CYP2E1, SIGLEC1, TNFSF18, FSD2, GCKR, CA9, SFTPB, TPSD1, DRP2, C2orf80, SMIM9, LYVE1, KCNJ1, HBA1, CX3CL1, PCDHB8, TNNI1, PGBDF, RRAD, OR10A4, C8orf48, ADTRP, SGPP2, PTAFR, KCNE4,
KCNE1, PSCA, LHX6, FGF8, RNASE6, PCDHGA11, GPT, CD22, MRGPRX3, NRGN, CLNK, ANGPTL5, CENPN, GRIFIN, GPAT2, SPDYE11, OR5V1, RFX6, NAA11, B3GNT8, MMP20, MRC1, MPP4, ITIH6, ITIH4,
SSX3, TEKTL1, STX11, PDC, KLB, IFIT1B, UGT1A10, LOC124906892, C10orf53, SYT15, LRRN4CL, HNF1A, GPR35, ST6GALNAC2, STING1, TNS1-AS1, RPS21-DT, SPMIP3, H2BK1, TAFA3, GASK1B, GUCY1A1, CPHXL2, VSIR, TRIR,
LTB, PABPC1L2A, VCX3B, SLC35D3, PVRIG, MS4A6E, LRRD1, CARD18, AKR7L, SCGN, OR52H1, HPCAL4, XAF1, NKX2-5, ERVFRD-1, THPO, PLB1, C1QTNF9, APOBEC1, MC1R, TPTE, NHLRC4, SCRT2, CATSPER4, LDHAL6B,
IL31RA, SLC46A2, ANXA8, QRFP, LRRC25, MRLN, ZNF132, NACA2, VAX2, WNT10B, SLC6A20, SIAH3, PLA2G2C, SUPT20HL1, CSF3R, LPAR5, FBXO47, HLA-DQA1, EDN1, KISS1, PSG3, C11orf16, SLC6A12, RANBP3L, CSF1R,
ZCCHC12, KLF1, TAS2R50, SOSTDC1, CYP2A6, THTPA, CRHR1, LMOD3, LCNL1, PSORS1C2, TRPM8, ZBED6, ZNF835, ATP6V0D2, AICDA, PSMA8, ALLC, SLC34A2, TGM6, GOLGA8O, GOLGA8M, SLX1A, GCNT3, XCR1, CFB,
EPN3, AMH, TRPM1, ROM1, NT5C1A, C10orf105, CHRM4, DMRT3, CXorf58, POF1B, TTC24, SCNN1B, NPAS4, C8B, ZNG1F, FITM2, SMIM36, AKAP5, NUB1, SCML1, NKX1-2, CACNA1H, ARRB2, ZNF526, PGRMC2,
ZNF764, DUSP14, SRSF7, COQ9, SCLY, NCOA3, TMED2, RORC, DEDD2, CCN5, CFDP1, IMMP1L, ACAA1, PLOD3, CALB2, MYLK3, MLLT3, ATP7B, OSGIN1, ADAM29, GRPEL2, LTC4S, PHLDB2, NCALD, POMP,
HEXD, DEFB134, SACK1A, CAPNS1, KLF7, PLEKHF1, ZNF525, MORC4, CDS2, OSBPL1A, PHF23, UCP2, GTF3C4, HSD11B1, FBLN7, COL9A2, SLC28A1, POU2F3, DMPK, PTPRB, BRSK1, CTSA, ARL13B, RPS6KA5, CCN2,
GTPBP6, CD151, DDX55, MAP2, IPO5, PRKDC, LYRM7, CDPF1, MRPS16, KCNJ11, DENND4C, GGH, RNF14, TUBGCP3, PFAS, ENTREP1, H1-4, FAM229B, CPSF6, RSL24D1, CCDC137, MAPK1IP1L, HPDL, SAP30, SLC25A1,
TRMT5, ARMCX5, ACACA, AARS2, JMJD1C, NBAS, MMP9, CHST11, NDEL1, PCNX4, ANAPC7

Decreased expression (137):
SNAP25, SFN, DHRS2, FAM110D, ASCC2, FOXJ1, ZBTB7B, SPATA2L, PTPN13, LRRC37A, GRIN1, IMPG1, BAIAP3, HSD17B13, TBX3, LRRC56, S1PR5, TNR, IL13RA1, DNAI2, SPMIP8, PRSS36, ZC3H11A, GMFG, CRYAB,
ARSI, IL2RB, CLCN1, SLC39A4, ST8SIA4, FMNL1, PIH1D2, CCNP, HLA-DMB, NYX, HK3, PLD6, PRDM7, IP6K3, CCDC163, ASB14, OPRM1, IGSF22, ACSS1, SPINK9, TEX29, CDK20, RAB36, DEPP1, SFMBT2,
POLR2M, KLF9, ALDH1L1, CFAP20DC, LHFPL5, SORCS2, LIN52, RPAP2, DHRS4L2, ANKRD28, SRM, OCEL1, POGLUT1, ZBTB9, ZNF106, FSIP2, TGFB1I1, ZNF236, ZNF317, CADM3, C16orf46, MTMR8, AP5S1, PCDH19, ETV5,
STT3B, DLGAP5, RAI2, ZNF319, SPATA20, KIF2A, CENPE, NDUFC1, NFKBIE, ZNF157, CHL1, RUNDC1, WLS, SERPINB1, NKIRAS1, ATP9B, CCDC88B, KCNK17, ART3, ZNF862, FBXW9, SLC37A4, ADGRF3, RDH16, AKAP3,
SCN2A, IL15RA, AMPH, CWC22, DAPK1, STPG4, ORAI1, CYB5D2, TACO1, ZNF410, PPP6R3, RBBP6, C3, SLC16A13, CD7, BHLHE40, CCDC82, UBE2S, NRCAM, ALG12, HMCN2, SAT2, LRRC47, CEP70, CCDC81,
PTPMT1, EFNB1, MRPS24, NUP210, WDR18, TRAPPC2L, ADAMTS6, BRI3BP, DNMT3A, NTHL1, TEC, RAB40C
